Gene list: KU-C103868
Species: Homo sapiens
Database: Enrichr library LINCS L1000 Chem Pert Consensus Sigs
Set type: genes differentially expressed after treatment with a drug or compound
Resource: https://maayanlab.cloud/sigcom-lincs/#/Download

Up-regulated or higher (246):
ABCC3, ACTR3B, ADIPOQ, ADM, ADRB2, AKR1B1, AKR1C2, AKR1C3, ALDH3A2, ALPK3, ALPL, ANPEP, ANXA1, AP1S1, ARMCX2, ASAP1, ASPH, ASS1, AUTS2, B4GALT5, B9D1, BBOX1, BCAT1, BEX3, BID,
BPGM, BRD3OS, CALM3, CAMK2N1, CANT1, CAPN7, CAV2, CD163, CDCA4, CDCP1, CDH6, CDK14, CEMIP, CFI, CHI3L1, CHN1, CITED2, CLC, CLDN10, CLNS1A, CNN3, CNOT4, COG5, COLEC12, COMMD10,
CP, CPA3, CPB1, CRK, CSTA, CTSZ, CXCL14, CXCL5, CYBRD1, CYC1, CYREN, DAB2, DCK, DEPP1, DLD, DNAJC16, DNALI1, DOCK4, DOK5, DRC9, DSC2, DSE, ECHDC3, EFEMP1, EFHC2,
EIF2B4, ELL2, EMC3, EMP1, EPAS1, EREG, EXOC5, F13A1, F3, FAM13A, FBXL2, FCER1A, FJX1, FKBP14, FOLR1, FPR3, FST, FSTL1, FTO, G0S2, GALNT1, GATM, GNA15, GNAS, GOT2,
GPN1, GPR37, GPX1, GPX3, GRB7, HBB, HEBP1, HEBP2, HGSNAT, HOPX, ID1, IFI44, IFI44L, IFIT1, IFRD2, IGFBP2, IGFBP6, IL1R1, IPO13, ITFG1, KCNJ15, KLF9, KLHL21, KLHL9, KPNA6,
KYNU, LAMP3, LEPR, LIMCH1, LMO3, LOX, LPL, LTF, LYVE1, MALL, MAT2B, MCOLN1, MET, MGLL, MKNK1, MMD, MMP10, MRPL15, MRPS33, MRTFB, MTRR, MX1, NME5, NME7, NMU,
NPTX2, NQO2, NRP1, OAS1, OPN3, OSMR, OXA1L, P3H2, PAK1, PC, PCBP1, PCK1, PDGFD, PDZD2, PEA15, PERP, PGBD5, PHACTR2, PKM, PLIN1, POLE2, POLR2I, PON2, PPBP, PPP1R1A,
PRKAR2B, PSMB5, PSMD5, RAB22A, RAB5C, RAD51AP1, RASA1, RBM34, RBP4, RDX, REG1A, RER1, RGCC, RNASE1, RNF14, RRM2, RTN2, S100A8, S100A9, SCEL, SDC2, SELENOP, SEMA3A, SERPINE2, SERPINI1,
SKP2, SLC22A4, SLC35G2, SLC4A4, SLC7A11, SLN, SLPI, SMAD1, SNX11, SPA17, SPATS2, SRGN, ST6GALNAC5, STEAP3, SUMO3, SYBU, TAF9B, TCEAL9, TCF4, TFPI, TFPI2, TGFBI, TGFBR2, THY1, TIMP4,
TLR2, TM4SF1, TMEM47, TNFAIP8, TNFRSF11B, TNFRSF1A, TRAM1, TRPS1, TSC22D1, TSPAN5, UBE2E3, UBE2H, UCHL1, USP1, VSIG4, VTCN1, VWA5A, WNT5A, YAP1, YIPF5, ZNF395

Down-regulated or lower (245):
A2M, ABCA12, ABCC5, ACTG2, AEBP1, AGR2, ALCAM, ALDH1A2, ALG13, AMIGO2, ANGPTL2, ANKRD36, ANO1, ANXA10, APOBEC3G, APOC1, APOD, ARG1, ASPN, ATP6AP2, BCHE, BGN, BPHL, BTG2, C2CD5,
C7, CALCA, CALML3, CAPG, CAPN3, CASP10, CCL19, CCL21, CCL5, CCNA1, CCNL1, CD27, CD38, CD3D, CD81, CD8A, CDH1, CDKN2A, CEACAM1, CELSR2, CHSY1, CNN1, CNPY3, COCH, COL11A1,
COL14A1, COL16A1, COLGALT2, COX6C, CRIP1, CRISPLD2, CSRP1, CST7, CTSB, CTSH, CTSK, CTSW, CXCL13, CXCL9, DCT, DES, DLK1, DLL3, DNAJB1, DPYSL3, DSP, E2F2, EGR2, EGR3, EIF2AK3,
ERMP1, ESR1, F12, FASTKD5, FBP1, FGL2, FLNA, FOSB, FXYD6, GAD1, GADD45B, GAS7, GATA6, GCH1, GEM, GM2A, GNPTAB, GPER1, GPM6B, GREB1, GREM1, GZMA, GZMK, HEPH, HMOX1,
HNRNPH1, HPGD, HSPA2, HSPA6, HSPB8, IER2, IER5, IKZF1, INPP4B, INSR, ISG20, ISL1, ISLR, ITGA4, ITGAL, ITGB7, JAM3, JMJD6, KANK2, KCNMB1, KLF10, KLF11, KLF2, KLF4, KLK11,
KLK2, KLRK1, LAMP1, LAMP5, LCK, LDB3, LDLRAD4, LGALS3BP, LMOD1, LSM5, LUM, MAMLD1, MATN2, MDM4, METTL9, MFAP3L, MIA, MICAL1, MICAL2, MICALL1, MIS18BP1, MLANA, MLPH, MMP11, MOXD1,
MPDZ, MSMB, MT1G, MT1X, MXRA7, MYH11, MYLK, NAV2, NCAM1, NID1, NKG7, NR4A1, NSG1, NUPR1, P2RX5, PAN2, PCP4, PDLIM3, PDZRN3, PGR, PHLDA1, PHLDA2, PLCB4, PLP1, PLXNC1,
PMEL, POU2AF1, PPIB, PPP1R15A, PRP4K, PRPH, PSAP, PSCA, PTCH1, PTGER3, PTGIS, PYCARD, PYGB, RASSF2, RGS1, RGS16, RGS4, RIMS3, RNF144A, RNH1, RPS4Y1, S100A11, SARAF, SAT1, SCPEP1,
SCUBE2, SEC61G, SELE, SEMA3C, SERINC5, SERPINA3, SERPINA5, SERPINF1, SFRP1, SFRP4, SIDT2, SLC1A4, SORBS1, SOX10, SPINK1, SPOCK1, SPRY2, SRPX, STK10, STXBP2, SULT1C2, SUPV3L1, SYNM, SYT1, TAGLN,
TCIM, TFF1, TFF2, TGFB1I1, TM9SF3, TMEM255A, TRPV2, TSPAN15, TSPAN8, TUBB2B, TWF1, TYR, TYRP1, UBB, VEGFA, XCL1, ZBTB10, ZFP36, ZMYM2, ZNF536
